Screen: Cell-essential genes in FaDu
Species: Homo sapiens
Database: BioGRID ORCS
Description: Genes with a Scaled Bayesian Factor (BF) greater than 0 were identified as fitness genes (hits) for this cell line in this CRISPR screen. The modified BAGEL analysis computed gene-level BFs by the sgRNAs by averaging them instead of summing them. A 5% FDR threshold was used.
Cells: FaDu (Hypopharyngeal Squamous Cell Carcinoma Cell Line)
Setup: Timecourse, 14 Days
Phenotype: cell proliferation
Library: Human CRISPR Library v.1.1 (CRISPRn, knockout, Cas9)
Format: Pool, negative selection
Genes scored: 17995
Analysis: BAGEL
Hit criterion: Score.1 (Bayes Factor) > 0.0
Study: Behan FM (2019), PMID 30971826

Hits (1661):
YARS1, XRCC6, WDR33, VCP, UXT, UBL5, UBE2I, POLR1F, SRSF3, SPC25, SOD1, SNRPG, SNRPF, SNRPE, SNRPD3, SNRPD1, SMU1, SF3B5, SF3B6, SF3A3, RSL24D1, RRM1, RPSA, RPS8, RPS7,
RPS4X, RPS3, RPS28, RPS23, RPS20, RPS19, RPS15A, RPS15, RPS14, RPS12, RPS11, RPL8, RPL5, RPL37A, RPL34, RPL32, RPL26, RPL23, RPL18A, RPL17, RPL15, RPL13, RGPD6, RAN, PYROXD1,
PUF60, PSMG4, PRPF38A, PRELID1, PPP2CA, POLR3F, POLR2F, POLR2B, POLR1B, POLD1, PLK1, PHB1, PCNA, PAK1IP1, NUTF2, NPIPA5, SNU13, NEDD8, NARS1, MED31, MARS1, MAD2L1, LSM4, LSM3, LONP1,
KIF23, H2BC7, H2BC3, HEATR1, GTPBP4, GTF2B, GGPS1, FAM86B1, ERH, EEF1A1, DTL, DNM2, DHDDS, DARS1, CSE1L, INTS11, CPSF3, CDK1, CDC27, SPOUT1, BRF2, BCL2L2-PABPN1, AURKB, ATP5F1D, ARIH1,
ANAPC10, ALG1L1P, RPL3, SART3, PLK4, DDX56, TMA7, HMGCS1, TRMT112, WDR74, GPN1, ABCE1, SNRPA1, ACTL6A, BANF1, PHB2, RUVBL2, TOP3A, EEF2, THOC2, EIF4A3, DBR1, GINS2, SRP19, ATP6V1E1,
ALG2, GINS4, PPWD1, EIF4E, TOP2A, QARS1, LSM2, RPL11, NCBP2, KIN, TONSL, CDC16, PRPF19, KIF11, PPAN, RTF2, RPA3, NSF, VPS25, POLR2A, TIMM9, LSM5, SNRNP25, VPS28, RPL27A,
INTS9, MRPL34, CRNKL1, TSLIG1, SF1, NIFK, CDC37, NUBP1, SCD, PRELID3B, MAK16, UBTF, U2AF1, RPS21, RACGAP1, FAU, GPN2, SLC35B1, SRSF7, POLR3A, NAA50, RPP38, YJU2, ATP6V0C, NCBP1,
RPS16, ALG1, EFTUD2, EIF3I, COPB2, MCM5, PSMC6, SUPT5H, SDAD1, BIRC5, ATP5F1A, RPA1, ACTR10, ATP5F1C, DAP3, PSMA3, SEC61A1, RPS2, SEC61G, POLR2H, CDC7, EIF3D, DYNC1I2, MED6, SEC13,
BMS1, CENPM, RPL21, TTC27, RPL22, RARS1, SLU7, H2AC14, DAD1, PSMB4, YBX1, ATP6V1A, TBCB, RPL6, SAMM50, H2BC15, RPF2, PAFAH1B1, SRSF2, CDK9, DDX54, SRSF1, SLC25A3, RNGTT, CINP,
LCE1A, NOP58, PPIL2, DDB1, GSPT1, HNRNPK, CLTC, VARS1, RPAP2, COPB1, ORC6, CHMP2A, CKAP5, MED11, PMF1, CCT6A, POLR3B, AARS1, CARS1, PRPF38B, CTDP1, SPC24, PSMA1, NUF2, LSM7,
WDR75, EIF3F, PRPF8, ABCB7, STX5, SSU72, RPL38, CENPK, NAT10, RPL10A, KPNB1, RBM17, COPS5, HSPA9, MYC, RBBP4, MTREX, RPL31, SUPV3L1, OGT, RCC1, GTF2E1, RPL19, NUP88, CIAO2B,
TOPBP1, SNRNP200, RTCB, WDR18, UPF2, BUB3, ARL2, PPP1R11, LAS1L, PSMB2, RPL12, POLR2G, NSL1, LETM1, RIOK1, IGBP1, ATR, NOP16, DCTN6, PSMA7, RRP7A, TRAPPC3, RSL1D1, GTF2A2, TUT1,
PSMD6, FBXO5, DDX18, TICRR, HAUS6, DDX47, NAA38, GUK1, CTCF, PRC1, EIF3B, THOC7, POP5, MED4, POLR2D, SACM1L, GEMIN6, MRPL47, BCLAF1, SCAP, RPL18, GTF2E2, NHP2, DHPS, LCE2B,
NAPA, RACK1, PMF1-BGLAP, GINS1, PSMB3, HNRNPL, TBL3, PCID2, PCYT1A, RAD51C, RHEB, ANAPC4, SF3B3, RPS27A, UFD1, EIF2B4, NIP7, GNL3, FARSB, TARS1, MCM2, MDN1, POLRMT, RRN3, TCP1,
ISY1-RAB43, CCNK, ISCU, KRTAP5-10, RAD51, WDR43, RPLP1, THG1L, ELAC2, CDC23, RPLP0, SNRNP70, UBA1, ANAPC1, PSMA5, RPS13, METTL16, DTYMK, RBX1, GARS1, CCT8, TUBG1, ERCC2, ESPL1, LCE1E,
CHAF1B, URB1, RBM14, HSCB, UBA52, LDHA, UTP15, XAB2, RPAP1, MRPL21, MCM6, PTPN20, NVL, RFC2, COPS4, ATP6V1B2, INTS4, ATP6V0D1, PSMC5, LARS1, RFC5, PKMYT1, PSMA6, ERCC6-PGBD3, RPL30,
SUPT4H1, EIF6, PRAMEF6, VCY, RPS5, HAUS1, NRF1, IFITM3, PPIA, BUD23, NEDD1, PPIAL4G, CHCHD4, GGTLC2, NAA15, KAT8, DKC1, SARS1, MED20, COX17, GEMIN5, DDOST, COPA, PES1, SNRNP27,
UTP20, COPS2, CENPC, RRP1, ECD, RPL7A, POP1, UBE2M, TXNL4B, COPS6, POLD2, SLC9B1, RBMX, NRBP1, TOE1, SIN3A, WDR77, CDC123, BYSL, ILF3, UTP4, RPL23A, TOMM40, PPP1R7, CCT4,
TUBA1B, TAF1B, DHX9, MCM3AP, CDC20, RPL36, LYRM4, PPP1R8, RPP25L, CLP1, GMPPB, EIF3A, RPA2, MRPL17, NUP160, CIAO3, NDUFS2, UTP6, ILF2, CEBPZ, ISCA1, ERVW-1, PTCD3, SNUPN, DUT,
POLR2E, CCDC51, VIRMA, PSMA4, PRMT1, FNTB, HAUS7, CAPZB, SMC6, SEM1, MRPL10, PAM16, THOC5, LUC7L3, ATP5PB, RPL4, CENPW, SNRPD2, UTP18, NOL9, RPP30, MRPS25, PSMD12, MVD, NOL10,
DDX39B, PSMB5, EIF1AX, COPS8, RPL13A, WDR70, NUP85, CCNH, MRPS16, RAD17, PPA1, POLR2L, MRPS18C, RPP14, SNAPC3, MRPL57, SRBD1, SUPT16H, URB2, SRP54, CDC45, CRLS1, MCM7, TFIP11, MFAP1,
PWP2, ZNHIT2, TRIAP1, CDT1, TAF12, ZPR1, WDR7, GTF3A, ELOB, TPR, C12orf75, MRPS27, SPCS3, EXOSC2, RPL7L1, TRAPPC1, ERCC3, TIMM13, TXN, TRNT1, CENPN, TFAM, RPS18, MEPCE, EIF5A,
TUBGCP4, EIF1, SNAPC1, TAMM41, RRM2, LARS2, MRPS10, DDX23, ANKLE2, SPDL1, EIF3C, KARS1, HAUS4, THOC3, HNRNPH1, BET1, ATP6V1C1, TOP1, AMD1, AFG3L2, PPP4C, POP4, GTF2H2C, FCF1, CENPI,
COA5, RPS6, EXOSC3, SETD1A, POLR2C, STX18, XPO1, TCOF1, COPZ1, SNF8, OSGEP, ATP5MG, EIF2S3, NOL12, RNF20, MRPS33, KRR1, RANGAP1, HCFC1, MRPL50, SF3B1, EIF2S1, TXNL4A, EIF4G2, RRP9,
RMI1, TIMM10, CCNA2, WDR82, BRF1, EIF1AD, MED27, DHX15, TRAPPC8, PSMC3, STX4, SYF2, NARS2, TSR1, ANAPC5, SAP30BP, PGGT1B, SF3A1, RUVBL1, RPS9, FARSA, ETF1, DDX10, SNAPC2, GRWD1,
RUMY4, TRAPPC11, POLR2M, HSPE1, PSMB7, SYMPK, MAT2A, RPS24, HJURP, EIF2B2, FNTA, SRPRB, SDE2, POLR1H, GEMIN7, BCAS2, PFDN2, QRSL1, SRP68, SNW1, MRPS21, NCAPG, RPL14, NXT1, GRPEL1,
INTS5, MCPH1, WDHD1, PGD, COX20, PPP1CB, MRPL44, TNPO3, POLR2I, NUP98, RPL27, EIF2B3, UBE2L3, SFPQ, FECH, IMP3, MTBP, TUBGCP6, DSCR4, CHEK1, SF3A2, DMAP1, DDX52, TAF1A, GOLGA6A,
NPM1, CHORDC1, SMARCA5, H2BC4, EXOSC7, CDC73, PPP2R1A, CDC5L, CRCP, MRPS34, PSMB6, TP53RK, MRPS14, ZBTB35, SF3B4, RPL7, MRPL49, CCT3, VRK1, TSG101, THOC1, DHX37, MRPL41, NUDT21, CPSF2,
TIMM29, EXOSC4, USP37, MTG2, AAMP, SMC2, TANGO6, MRPS11, TAF1, UTP25, NUBP2, SNRPB2, DDX49, GFM1, RFC4, RPL35A, XRCC5, PSMG3, RCL1, SPRTN, PTPN11, MRPL23, ABT1, GAGE12H, RAD1,
SARS2, GTF2H1, TBCA, CENPA, CFL1, POTEM, IMP4, MFN2, LSM6, MED28, NDUFC2-KCTD14, SMC3, EIF2B5, UTP23, PHAX, WARS1, PSMB1, CHAF1A, INTS3, PTPN23, CLNS1A, TBC1D3F, VARS2, ATP6V1F, USP5,
FCGR1BP, URI1, UBA2, TPT1, CCNL1, DNTTIP2, CCT2, POLE2, CHMP6, NOC2L, MAX, SSB, RPP21, H2BC9, EXOSC6, ATP6V1D, U2AF2, ORC4, BOP1, GEMIN4, ARMC7, INTS2, AARS2, COX6B1, PDPK1,
GTF2H2, RFC3, ELL, NUP43, TIMELESS, SPCS2, EIF4A1, TEFM, TRMT5, SAP18, RABGGTB, RAE1, PMPCB, HAUS2, TELO2, NUS1, MRPL28, 729574, DDX51, TFDP1, SBDS, PPP1R15B, WDR12, GNB1L, LCE1F,
RMP64, HAUS3, SS18L2, OIP5, CFAP298, DSN1, PDCD11, PSMD13, MPHOSPH10, INO80, CSTF3, DNM1L, POP7, ATP5PD, TOMM20, POLR1A, RBM25, UBE2S, XRN2, CTR9, MRPS12, METTL14, SRM, TERF1, KRTAP9-4,
RBM5, TRAIP, FDX2, ACTR8, TOMM22, NUP133, ENY2, PFN1, LRPPRC, TARDBP, HSPA8, AFG2B, ACTR6, H3C13, SSRP1, PNPT1, SGO1, SRRT, NUDC, DNAJC9, ATP2A2, DBF4, NDUFC2, AFG2A, TSR2,
PKM, RPN1, PRAMEF5, RPL36A, SMC5, SHQ1, MRPL45, NAA20, HNRNPM, PTDSS1, DUXA, USP39, ATP6V1G1, NAE1, RBBP5, TFB2M, ARCN1, TTC1, SHLD2, FIP1L1, DYNC1H1, OPA1, KANSL2, DDX59, PREB,
EEF1B2, PYURF, POLD3, LTV1, WDR36, CDK11A, MRPL14, MMS22L, ANAPC2, GTF3C2, UBA3, MAD2L2, EXOSC9, DENR, FSAF1, NDUFC1, CD52, TAF6, DHX16, PDRG1, TMA16, MZT1, SENP6, DCTN3, NMD3,
CMPK1, PSMD3, PRPF18, NOL6, MTOR, CLSPN, TMEM230, STN1, PABPN1, PCBP1, DPH3, RPAP3, NOL7, RBM22, LSM11, H2AZ1, NOPCHAP1, LCE2A, MTPAP, MCM3, MARS2, SUPT6H, DNAAF10, DONSON, DCTN5,
CLASRP, GPN3, TTI1, PSMD2, RPE, RPL35, NUP93, WEE1, POMP, CTNNBL1, XRN1, PELO, RFC1, ZNG1C, NCAPG2, PRPF6, NOP14, MRPL20, SMNDC1, BCCIP, RNPS1, SNRPA, NSMCE1, GNL2, MRPL38,
AIRIM, TUBA1C, EIF3M, VPS37A, MRPL43, EIF3CL, TRUB2, MRPL46, SNAPC5, U2SURP, TIMM44, GFER, H2AB1, CPSF1, ZNG1A, YARS2, FTSJ3, RBBP6, EIF3J, UROD, NDUFA11, ACIN1, DDX41, ATP6V1H, ARPP19,
LSG1, PNO1, MRPS18B, MRPL30, BNIP3, FDXR, TEX10, SNRPC, MCTS1, DDX27, GPHRA, MRPL36, SLIRP, TUFM, RFT1, ACTR2, COX5A, HAUS5, NOP10, TTK, RNMT, IDH3A, ELOC, KRTAP5-6, POLR3C,
DCTN4, CRIPTO, PARS2, SRP9, INO80B, RPS29, H2AC16, PISD, IPO13, ELP3, CHERP, KIF18A, MIS18A, RAB1B, AP2M1, GPATCH1, SLC25A26, RAMAC, GTF2F1, ELP6, COX19, HARS1, TMEM242, MYH9, CWC22,
RBMXL1, PNKP, ANLN, UTP11, YAE1, TRMT6, UBB, PRPF3, UBE2V1, COQ4, RMP24, EXOSC5, TAF1D, CCDC59, SMC4, ACTR1A, POLR1E, COPE, UQCRFS1, NUCLEOLIN, MT1E, TAFAZZIN, MRPL11, ZBTB17, SNRNP40,
DDX20, TINF2, NOC4L, ALG11, USPL1, DGCR8, DR1, PWP1, DDX21, PLRG1, TFB1M, ELP5, UPF1, AQR, REXO2, LAMTOR3, MRE11, TRIM49D1, TAF1C, RTRAF, DYNLRB1, NRDE2, GTF3C5, MED21, RIOK2,
HYPK, PSMD4, PDCD7, CDC6, RPL10, ZC3H18, CHMP3, NUP155, UQCRQ, NDC80, FXN, NGDN, RPS25, DDX42, KRTAP5-11, PLA2G10, THAP5, AATF, DCTN2, CENPE, YKT6, PIGY, NDUFB3, NLE1, MRPS5,
NFRKB, PRMT5, PPIL4, MED17, TTF2, POTEI, PPP1R12A, TUBGCP3, POLE, H2BC11, USP10, TTI2, NDUFA8, NOTCH2NLA, POLR3K, H2BC13, MRPS26, MT1A, RPUSD4, GATB, ATP5MJ, ISY1, VTI1B, MT1B, ISG20L2,
MBTPS1, DPY30, ZCCHC9, NRBF2, LRRC37A3, PSMG2, PRPF40A, NOP53, SRRM1, BCS1L, MRPL40, RABGGTA, COA3, DNAJC17, NAPG, EIF5, BTAF1, CIAPIN1, NOP56, H2AC15, NDUFV1, ZNF407, AP2S1, PCBP2, NUP107,
PIK3C3, GLRX5, GBF1, RBM42, TRAPPC5, CRCT1, EXOSC8, CSNK1A1, NDUFS8, MCM10, H3-4, FAM25A, HSPA5, BRIX1, NOB1, MTRF1L, MRPS31, VEZT, NCAPH2, HTATSF1, GMNN, WBP11, MRPL22, CDC42, PRIM1,
ARF4, TRAPPC2, COX8A, AURKA, ZNF335, PSMD11, RPL28, RPLP2, DEXI, DNAJA3, MRPL3, CIAO1, SNRNP35, NOL11, NSA2, GPS1, AHCTF1, DOHH, ATP6AP1, SKP1, NOP2, BNIP1, MRPL27, PSMA2, MCM4,
RMI2, PLGLB2, FUBP1, BOLA3, PDE6H, ATP1A1, PFDN6, TUBGCP2, RHOA, SDHC, NDUFAF7, NUP214, PPP1R10, MRPL55, MRPL18, CDK7, STRAP, SINHCAF, RBBP8, MED7, MRPS17, INTS8, SRCAP, FMC1-LUC7L2, TRRAP,
HNRNPU, MRPS30, RMND1, EGR2, VHL, TRIM37, EXOSC10, SF3B2, TIPIN, MCRS1, RHOQ, SMC1A, VMA21, PRP4K, TMEM183A, TXNRD1, TUBGCP5, POLR1C, TTC19, RNF168, WDR5, KRTAP19-6, ASH2L, ICE1, MYBBP1A,
EFL1, ARMC10, CHCHD3, HAUS8, BUB1B, MT1H, H2BC6, NAA25, MED14, EIF3G, RBFA, RPN2, POLA1, AQP7, TRMT61A, MED18, MRPL9, NDUFAF2, MIPEP, BRAP, POM121C, NDOR1, POM121, IDI1, CTAGE9,
ALG13, NSMCE4A, PRR13, WTAP, DHX8, BUD31, RBMX2, DARS2, GTF2H4, RINT1, COPG1, POLR2K, CSNK2B, BRAT1, ZNF98, RRP15, MRPL35, RBM28, MVK, MRPL37, NPLOC4, DNMT1, TMEM126B, ZNF705D, OLA1,
FARS2, NDUFB10, INTS7, CCT7, POLA2, MRPL4, CYCS, SLC25A38, DNAJC8, HMGCR, AMY1B, HSD17B12, POLR1D, RPP40, YJU2B, PIK3R4, NDUFB9, AKR1B15, AURKAIP1, BRD4, ATP6V0E1, PRAC1, SEH1L, NUMA1, MRPS28,
TPX2, ADAT3, NDUFB5, ABCF1, CCDC86, AK4, TAF10, RPL24, SUGT1, SSX4, DDX1, ATXN10, FAM32A, ACAD9, H2AC17, PMVK, CUL3, CSTF1, DPAGT1, ATP5PO, LYPLA1, RBM19, TFRC, ESF1, VPS13D,
KIF4A, PSMD1, GTSE1, NKAP, PSMD14, TLK2, RTN4IP1, HCCS, CACTIN, CD3D, POTEG, HMGN1, SMS, MRPS22, NDUFS5, GEMIN8, ZNF492, SLC39A7, MRPL54, PRB1, ELP4, THAP1, KANSL3, MRM2, CFAP97D1,
RBM7, UQCRC1, DHFR2, ELP2, EMB, DEFB103B, HSD17B10, AKTIP, IGLON5, SOFU1, SCFD1, PTPMT1, 9142, ZNF207, MCMBP, SLC25A5, GGTLC1, MED22, NDUFV2, GOSR2, BLM, GTPBP1, RNPC3, HDAC3, METTL17,
MCL1, UQCRC2, POTEJ, CCDC12, UCHL5, NDUFB7, C1D, PDSS1, MMGT1, MICOS10, H3C14, TEN1, FOXN3, MRPL16, UBA6, ESS2, HIKESHI, ZC3H8, AK6, PRDM10, NELFCD, NFYC, NPAT, LY75-CD302, POLR1G,
TIMM22, ST3GAL1, NSUN4, PSMC1, PRKRIP1, YWHAE, MTG1, EIF4G1, ZNF658, SRFBP1, PRB4, OTOP1, NCAPH, MYBL2, UBE2D3, DHX33, MRPL48, ATP5MC1, RPS10, SNRPB, NXF1, CMTR1, POLR3G, SRSF11, GTF2F2,
RABL2A, PPP1CA, PSMC4, NUP62, FAR2, HEPN1, MRPS2, COPS3, CFAP20, BUB1, PIGC, NANOGNB, PPIL1, NOC3L, MRPS23, DDX46, MRPL24, CENATAC, MED10, SSBP1, USP17L5, TM2D3, RARS2, SASS6, GTF3C1,
TPRKB, PRKRA, ELP1, GRB2, NSMCE3, DHX35, IQCB1, COX10, VPS72, UQCRH, RCN2, SVBP, HMGA1, ADAT2, EIF3H, RBM8A, CPOX, VDAC1, NDUFB4, WNK1, GMPS, DROSHA, UBE2C, RNF103-CHMP3, TUBG2,
SMIM7, PPP6C, CDCA8, CCAR1, H2BC12, CHMP7, YRDC, IER3IP1, RPL37, COX16, CTAG1B, USP8, NBAS, LGALS9, NDUFA3, EPRS1, SLBP, EMC3, NDUFA5, CCT5, RAC1, EIF2S2, INCENP, WDR3, ZNF830,
COX4I1, SMG5, H2AJ, LCE2C, MED9, GTF3C4, NAA10, FBLIM1, RPF1, GPHRB, DIMT1, PIK3CA, BACC1, SPRR1B, DEFB128, MRGBP, RTTN, BTBD7, EIF4B, ZMAT5, ANKRD18A, TBCD, SOX17, EBPL, NDUFB2,
KRTAP23-1, SRP72, CYC1, PGAM4, LCE2D, ARGLU1, CENPQ, GTF2H3, ASCC3, SKA2, TWNK, MRPL53, SUCLA2, NDUFB8, INTS1, ING3, DAP, SCO2, NDUFAB1, COX11, MRPS7, NOM1, PRPF4, LCE3D, UQCR10,
OTUD5, SMG1, PSAT1, IRX1, UBE2H, UBAP1, ANAPC15, VMP1, INTS10, ZNF141, GTF3C3, KRTAP21-1, RNF8, CUL1, REV3L, BAK1, HIGD2A, SYNCRIP, GOT2, ODF1, METAP1, HMGB1, TAGLN2, NSMCE2, MASTL,
C2orf76, STARD7, MRPS24, CHCHD2, GEN1, GTPBP10, NDUFS7, CNOT7, ALYREF, SIGLEC11, COX14, NUP54, GCSH, BPTF, BARD1, TTC4, FCGR1A, TSFM, METAP2, LSM10, DMAC2, TAF7, CENPP, MNAT1, HSBP1,
NDUFAF8, PPP1R2, CHMP5, LLPH, BRD1, PCF11, MATR3, H2AC4, ZNF236, MYL12A, NDUFAF1, EMC7, DSTN, METTL18, NOA1, EIF4E2, NUFIP1, TNPO1, ZNF85, ZNF285, TUBB, SOD2, METTL5, PTMS, RAD21,
XAGE3, XRCC3, POLR3E, IARS1, COX15, CLPB, COX7C, FAM133B, H2AC6, MED30, ALG14
